Organism: Homo sapiens
Source: Harmonizome dataset LINCS L1000 CMAP Chemical Perturbation Consensus Signatures
Set type: small molecule perturbation
Association: gene-small molecule associations by differential expression of gene following small molecule perturbation
Measurement: gene expression by L1000 assay

Increased expression (276):
SCNN1B, FRAS1, NME1, CD1A, IFNB1, GFRA4, DCHS2, TUBB6, PFKFB4, ENOSF1, YIPF2, TSPAN32, SLC35D2, NCR2, BAZ1A, CAV2, SMARCA5, RPS25, DRC4, PSCA, GABBR2, HEATR6, PHKG1, OBSCN, NFIC,
TSPO2, KIR2DL1, SUPT20H, WWC1, KCNE2, DNAAF1, ARHGEF5, FARP1, GATA1, CNTN2, DNASE1L2, TMSB10, ADGRA3, CRHR2, CAPN3, GRIA1, EIF3E, ADAMTSL4, TPM1, FCGBP, TMEM50A, CRYZ, CDC14B, MTHFR, ZNF835,
NUP43, TTC22, ANP32E, TECTA, TEX13B, VGLL1, ABCA4, XPO6, FZD6, RBMX, EDA2R, TNNI3K, PPP2R3A, RNF138, IL36A, RRM1, PROP1, CP, SLC22A14, GPR15, PRY, POTEKP, PAX1, TMEM248, GRIN1,
ELOVL1, RBBP8, ENOPH1, ALDH3A1, EMID1, SLC25A6, ITM2B, MAP3K19, MPZL2, SLC25A24, TREM2, KCNK7, IFNA7, SYK, METTL9, CHRM4, APOL5, GPR37, CEP170B, DPAGT1, ODF1, FCER2, VPS9D1, CHRM2, RUSF1,
MTDH, SLCO2B1, PAICS, FLRT1, MET, HSPA2, DKK4, GPR173, RANBP17, KANK2, POLR1E, HOXB1, TYRP1, DDX18, TXNRD3, S100A2, AQP6, TFCP2L1, DUOX1, DCT, CBFB, GPRIN2, B4GALNT1, TRIM45, ELK3,
PTPN12, SAV1, SLC45A2, CYP2U1, PRAMEF11, PRELID3B, ADGRB1, PXMP4, C1QL1, MGST2, F3, GAS8-AS1, NMU, FAM76A, EZR, FRS3, ZER1, PKP4, ZBTB24, ABCE1, ANXA4, PCDH7, SMPD2, SRI, CCND3,
HTR1B, SLC5A5, IL13, ADAM11, PTP4A1, TMX1, PCDHGA9, KLK6, CHRM5, INE1, LMO2, MSRA, ADSS2, TCF12, MOXD1, AMPD3, ADCY7, GPR132, SLC24A2, GPRC5A, DIMT1, GPR75, SUMO3, GPR20, SPTLC1,
AQP2, TFPI2, SDC1, OLA1, GJC2, CCT5, GABRB2, A4GNT, DTNA, KSR1, SLPI, ENTREP1, GGTLC1, C6orf15, GJA1, IFNA4, CYRIB, KRTAP5-8, SPTSSA, AQP5, NECAB3, TSN, GJA3, PTPA, CADM3-AS1,
CA7, TOP2A, FRMD1, GPR31, HBB, CAPZA1, PNMT, GPRC5B, PFKFB1, LBR, LUZP4, PDGFC, VDAC1, TBC1D5, KCNQ1, FZD8, AP1M2, ARSD, ABCC3, U2SURP, KCNJ9, JPH2, PPP4R1, CASR, SLC22A6,
ARL2BP, VAPA, DMBT1, SLC5A2, ACTA2, TGM3, B4GALT5, ADAT1, KLHL11, COX5A, NLRX1, NAP1L4, BMP4, PLA2G4A, TAS2R13, AZF1, CC2D1A, KRT83, TBC1D22A, MKS1, CA9, ARFIP1, ASIC4, CCR8, ZNF3,
KAZN, HDAC11, DLX4, S100G, MS4A5, ADPRH, GPAA1, SNX5, TYR, ERMAP, TMEM63A, FHIT, PMS1, SCD5, SMCHD1, CRYBG2, TAF1C, CR2, EEF1A1, B3GAT1, EMX1, GPR143, CPOX, MAGEH1, FSTL1,
SOX21

Decreased expression (243):
PCDHA2 UPF2 NIN RPS10 SCGN NAP1L3 ZNF232 PNLIP MYO1D LIN37 ADA BBS7 TRIM24 MROH9 ZNF345 KANSL1L GNRHR EPM2A ZNF668 ASMT SLC9D1 ITGB3 ATP5F1B POLR3B FABP2
SLC4A1AP GLT8D1 DCAF1 ZNF423 PDCD4 PIAS4 WDR37 NR1H3 ARMH3 E2F8 ARID4B PNLIPRP2 GNPDA1 TXNL4B BPTF PPIP5K1 SVIL FKBP15 IRGQ MEOX1 DUSP22 SERTAD3 CPA1 SEPTIN6 NDUFAF5
FKRP CCDC28B HMGN5 KIAA0586 VAMP5 HOXC4 TSLIG3A RNF34 CDK12 LRCH1 SAP30L LGALS2 CELA2B CDKN2B GNRH1 CASC3 ATP9A NECAP1 SMIM2 CXCL9 RPH3AL DGKB GPRASP3 IL1RAPL1 CCL20
MINDY2 GPATCH1 CCDC106 SMIM7 RIC8B KCTD5 RPS18 MIA2 CAMK2B FXR1 INPP5A BNIP1 TNRC6B EDIL3 MSL3 SCAPER CSRNP2 DVL3 DNAJC28 DUSP2 TBCB FXR2 UAP1L1 ARID3A DNPEP
PCYT1A NR1I2 MYT1L CDO1 HAUS6 CEP162 MCF2L2 CNOT4 HEXB EEF1A2 ECH1 TMEM186 IMPG1 COBLL1 ABCF1 CTRL TAC3 GPRASP1 RRAGD IRF1 DHFRP3 MARK1 FYCO1 BRD8 CCDC88C
TRIM27 RPL32 HOXC6 PDHX SART3 DDO MMRN1 CLPS NAT1 HMG20B DFFB RABAC1 GPATCH8 RND1 HUS1 RNF41 KCNAB1 TFEC ELF2 TRIB3 EGLN2 DUSP3 LSS ZNF197 HBEGF
IFT20 CRELD1 ATG4A BRAP SLC18A2 INS CUZD1 NNAT DCUN1D2 DRC9 SYT1 PRDM4 PPP1R12A KIN OMD HEXIM1 H2AZ2 ZHX2 FBRS RWDD2A TNFAIP6 NAT2 SF3B3 HARS1 CLIP3
DOCK4 GINS3 CNOT2 DKK3 NT5DC2 HES1 MAST2 MFAP1 MMP9 PRUNE2 LMCD1 HOXC10 CAMTA1 ATG101 WDR19 ATF7IP2 TOX3 NIT1 ATXN1 OTOR MYL7 RBM42 DMC1 NAALAD2 KLHL20
ZNF235 ZZEF1 PITRM1 LASP1 APC CLCN1 PWWP3A ELL CXCL10 GZMK CAMKMT DVL2 CEP97 SLC66A3 TFF3 SPAG7 GPX3 F11R SRSF4 HEXA SLC33A1 YARS2 JUNB CADPS MSX2
PHTF1 RAI2 AOPEP USP16 OCRL PDS5B FGF12 RAD21L1 WASF3 CPEB3 TCEAL2 LCOR ATP6V0A1 SELP TAC1 ZFYVE26 RNF19B SLC44A1

Set: BRD-K11987248
